CRCGN014_HEPG2_24H:E01
Homo sapiens, Harmonizome dataset Carcinogenome Chemical Perturbation Carcinogenicity Signatures

[(phosphonomethyl)amino]acetic acid compound with 2-propanamine (1:1) 20.45 um perturbation at 24 h in HEPG2 (Carcinogenome)

Set type: small molecule perturbation
Association: gene-small molecule perturbation associations by differential expression of gene following small molecule perturbation
Measurement: gene expression by L1000 assay

Increased expression (291):
E2F2, INPP4B, HERC6, RPL39L, ADRB2, CXCL2, CCNF, MAP7, NOL3, ABCC5, GPATCH8, PRKCH, TBXA2R, PACSIN3, STAP2, INTS3, MAST2, AMDHD2, GSTZ1, EGF, CCDC92, PNKP, SYNE2, KLHL21, EVL,
HDGFL3, NNT, UBQLN2, RRS1, BACE2, SGCA, SFTPB, LAGE3, IKBKE, CHMP6, RPP38, NR3C1, NUDT9, CHN1, TIMM22, IKZF1, MRLN, VAV3, TMEM223, P4HTM, PAX7, INSRR, MOK, NR1H2, KCNQ4,
NPY4R2, KCNAB3, PLA2G2E, ADGRE5, KCNK1, FSCN2, SQOR, DGKQ, TSPO2, FOXB1, PDZD7, KIF17, PLS1, OR3A3, SNAP25, CAPN11, STK10, OR1E2, PYGM, RIOX1, S1PR5, LAG3, MICALL1, MPIG6B, NOTCH1,
HOPX, PARP11, CBR3, PAX1, TMEM40, GNAT3, CENPC, SLC5A2, SHH, GATA3, MNAT1, CCDC70, BICRA, CHRNE, CEACAM4, IL22, PRLH, MTNR1B, PRSS50, GPR27, SHBG, ZBTB7B, CSN1S1, CAV3, OVOL3,
ADGRG1, MYO19, POU3F3, SMG6, EPHB2, TNFRSF4, ZSCAN2, SCN10A, FN3K, B3GNT4, APOBEC3F, CDX4, CPLANE2, KIFC3, AANAT, YIF1B, EVX1, NEUROG3, ADM2, NRDE2, SLC52A1, MLYCD, MAPK4, EMC10, SYNPO2L,
CSDC2, ACBD4, IRGC, CARD14, FBXW10B, GALR2, MAP3K4, GUCY2F, PLSCR3, CEND1, ZNF750, NECTIN1, GPR173, CEBPD, TNNT3, GJA5, MRM1, MFSD6, EPHA3, PITPNM3, KCNG2, EVC, ANGPT4, BICDL1, NKX2-8,
PRDM8, PPARG, SCNN1D, BRDT, JADE2, GALR3, S100A5, GRTP1, FNDC8, PKP1, GRIA4, OXT, SPATA31A3, CXCR3, HSFX2, LIM2, S1PR2, TSSK2, OR1D4, CRHR2, SH2D3C, RAX, LMO1, PSMD11, PSPN,
SOX21, FAT2, GFI1B, ALOX12, OMP, TEX28, CT55, OVOL1, TSSK1B, MLLT3, TESK1, MAFK, GPR68, EPHX3, CRYBG2, PLEKHG5, FSTL4, LOC124900193, TUBA8, PDE6B, MYL3, TRAT1, TPSD1, ABHD6, NR5A1,
TREH, CHRD, SLC22A14, SEC31B, TRPC7, PRDM12, PDCD1, LYZL6, GPT, DOC2B, GJA3, TLE6, SRPK3, AVPR1B, SERPINI1, DLK2, IL21, DCAF1, PDE6A, GJC2, RBMS3, SBSPON, NEU3, TEC, RAB40A,
DDX51, IRX5, KCND1, XCR1, HSPB3, IKZF4, POMC, KRT36, TRPM8, HEYL, PVRIG, PHEX, LALBA, ACTN3, NCOR2, JMJD7, CHRNB2, POM121, VWA7, KIAA1614, VCX3A, MYOD1, LOC122526780, GPX5, RCVRN,
TNN, KLF15, TMPRSS11E, FER, CATSPERG, JPH2, DGKG, PCDHA2, ECEL1, SCT, SIGLEC8, PAX3, DOT1L, DNAAF8, MIMS2, DNAJC1, LCN2, NCR1, SLC18A3, H1-1, GUCA1B, OR10H2, CER1, CLCN2, EDNRA,
NTN3, CCKAR, HRH2, ARR3, TMED1, APOBEC2, LRRC14, TLX2, PI15, LYPLA2, DSG3, HTN3, TULP1, PTH1R, TMEM143, ANK1

Decreased expression (62):
- CDKN1B (cyclin dependent kinase inhibitor 1B)
- DNM1L (dynamin 1L)
- CCDC86 (coiled-coil domain containing 86)
- DUSP6 (dual specificity phosphatase 6)
- COG7 (component of oligomeric golgi complex 7)
- PPP2R3C (protein phosphatase 2 regulatory subunit B''gamma)
- C2CD5 (C2 calcium dependent domain containing 5)
- DSG2 (desmoglein 2)
- KDM3A (lysine demethylase 3A)
- TARBP1 (tRNA guanosine 2 -O-methyltransferase TARBP1)
- HSD17B11 (hydroxysteroid 17-beta dehydrogenase 11)
- HACD3 (3-hydroxyacyl-CoA dehydratase 3)
- GOLT1B (golgi transport 1B)
- MRPS16 (mitochondrial ribosomal protein S16)
- POLR2I (RNA polymerase II subunit I)
- ABL1 (ABL proto-oncogene 1, non-receptor tyrosine kinase)
- TIMM9 (translocase of inner mitochondrial membrane 9)
- PEG10 (paternally expressed 10)
- LDHD (lactate dehydrogenase D)
- MRPS2 (mitochondrial ribosomal protein S2)
- TUBB6 (tubulin beta 6 class V)
- NGRN (neugrin, neurite outgrowth associated)
- SLC25A13 (solute carrier family 25 member 13)
- THAP11 (THAP domain containing 11)
- FAIM (Fas apoptotic inhibitory molecule)
- CHMP4B (charged multivesicular body protein 4B)
- CNDP2 (carnosine dipeptidase 2)
- HERPUD1 (homocysteine inducible ER protein with ubiquitin like domain 1)
- HMG20B (high mobility group 20B)
- TLR4 (toll like receptor 4)
- ITGB1BP1 (integrin subunit beta 1 binding protein 1)
- DNAJA3 (DnaJ heat shock protein family (Hsp40) member A3)
- ST6GALNAC2 (ST6 N-acetylgalactosaminide alpha-2,6-sialyltransferase 2)
- ANKRD10 (ankyrin repeat domain 10)
- SCAND1 (SCAN domain containing 1)
- TRIB3 (tribbles pseudokinase 3)
- YARS2 (tyrosyl-tRNA synthetase 2)
- CTNND1 (catenin delta 1)
- CHST15 (carbohydrate sulfotransferase 15)
- LYPLA1 (lysophospholipase 1)
- CCDC6 (coiled-coil domain containing 6)
- PKIG (cAMP-dependent protein kinase inhibitor gamma)
- HEATR1 (HEAT repeat containing 1)
- IARS2 (isoleucyl-tRNA synthetase 2, mitochondrial)
- CCNB1 (cyclin B1)
- DDX47 (DEAD-box helicase 47)
- RUVBL1 (RuvB like AAA ATPase 1)
- PAK1IP1 (PAK1 interacting protein 1)
- TSEN2 (tRNA splicing endonuclease subunit 2)
- RRP12 (ribosomal RNA processing 12 homolog)
- TOR1A (torsin family 1 member A)
- MACF1 (microtubule actin crosslinking factor 1)
- DCTPP1 (dCTP pyrophosphatase 1)
- RAD51AP1 (RAD51 associated protein 1)
- FOS (Fos proto-oncogene, AP-1 transcription factor subunit)
- DERA (deoxyribose-phosphate aldolase)
- PSMD8 (proteasome 26S subunit, non-ATPase 8)
- SLC12A8 (solute carrier family 12 member 8)
- ATP6V1F (ATPase H+ transporting V1 subunit F)
- NFATC2IP (nuclear factor of activated T cells 2 interacting protein)
- YME1L1 (YME1 like 1 ATPase)
- MNT (MAX network transcriptional repressor)
